SNURF
Homo sapiens, CM4AI KOLF21J CRISPRi Gene Perturbation Atlas, Harmonizome

Up-regulated genes (235):
ABRA, ACOT8, ACTL10, ADAM33, AGR3, AHDC1, AKAP7, ALAS2, ALOX5AP, ANGPT2, ANGPTL3, ANGPTL7, APOA2, AQP1, AQP11, AQP6, AQP7, ARL5C, ASB5, ASCL1, ASCL2, ASGR2, ATRX, BCAS1, BCL2A1,
BCL2L15, BEST3, BMP5, C1QTNF4, C22orf39, CARD6, CARD9, CBLN2, CCDC152, CCDC38, CCER2, CCL24, CCL27, CCNO, CD14, CD300LF, CFAP157, CFAP70, CFHR3, CH25H, CIMIP2C, CLEC18C, CLEC1A, CLIP4, CLPB,
COL10A1, COL5A3, COL6A5, CPHXL2, CTNNB1, CTSS, CTXN3, CXCR6, CXorf58, DAPK1, DDI2, DLX4, DMBX1, DMTN, DNAJA3, DOK7, DRC11L, EDIL3, EFCAB9, EMSY, EXOC1L, F7, FABP12, FAM219A, FCGR2B,
FETUB, FGFR1, FITM1, FNDC11, FOSB, FOXN2, FRK, FYB1, GALNT9, GARIN1A, GARIN6, GAS2, GAS2L2, GH2, GJA4, GJC2, GNRHR, GSTA1, GSTT2, GSTT2B, H1-8, H3C3, HABP4, HES2, IGF2,
IGFL2, IL17B, IL5, ING1, INSM1, IRAG2, IRF8, ITGAM, IZUMO4, KCNJ9, KIAA1755, KIF13A, KIF3A, KNDC1, LGI1, LHX5, LIMD1, LITAFD, LMTK3, LOC122526780, LOC124909439, LRRC36, LYST, MAGEA6, MAGIX,
MAP3K19, MARK3, MIP, MISP3, MOV10L1, MYL10, MYO1A, NCR3, NOC2L, NPIPB8, NUB1, NUPR1, OASL, OIT3, ONECUT1, OR1L6, OR2A5, OR2L2, OR51L1, OR52H1, OR52N5, OR9H1, OTOA, OTUD7A, PAM16,
PAX6, PBOV1, PCBD1, PCDHA3, PCDHB1, PCDHGA3, PCDHGB2, PDCD1, PGS1, PHF24, PHOX2A, PHTF1, PITX2, PKD2L1, PLA2G5, POLR2J3, POU4F1, PRAP1, PRRG1, PRSS22, PRSS55, PSG9, PTPN20, PTPRG, QRFP,
RGPD4, RNF227, RPAP1, RSPO1, RUFY3, RXFP1, S100A1, SCML4, SFTPB, SH2D6, SI, SIGLEC15, SIRPG, SLC38A4, SLFN14, SMARCA4, SNTN, SOAT2, SOX17, SOX2, SP7, SPACA3, SPATA22, SPATA31H1, SPMIP1,
STMN4, SUV39H2, SVOP, TBPL2, TBX15, THPO, THSD7B, TIGIT, TLDC2, TLR6, TM4SF19, TMEM176A, TMEM176B, TMEM191C, TMEM71, TMEM86A, TMPRSS12, TNFRSF19, TNFSF18, TNFSF4, TNIP3, TNNI1, TPBGL, TRIM16, TRIM34,
TSLP, UBE2D2, VEZT, VWF, WFIKKN2, YPEL1, ZBTB26, ZC3H11C, ZDBF2, ZW10
